Phenytoin (sodium)_SW48
Homo sapiens, Harmonizome dataset Tahoe Therapeutics Tahoe 100M Perturbation Atlas

Phenytoin (sodium) perturbation in SW48 cell line (Tahoe Therapeutics)

Set type: drug perturbation
Association: gene-drug perturbation associations by differential expression of gene following drug perturbation
Measurement: gene expression by RNA-seq

Increased expression (100):
LMO7, CD55, RNF43, RUNX2, GPRC5A, RPL3, LOC112694756, PPFIBP1, SLC2A1, TXNRD1, FOSL1, CD36, SRRM2, LRP8, EEF1A1, ERO1A, EGFR, TNFRSF10B, GNPDA1, EPHA2, EIF4H, OXR1, NUP58, PPP2R2A, DDIT4,
KDM6A, RBPJ, ANKRD11, GCLC, WAC, PDE4B, KRT18, CD46, SEMA3B, SF3B1, NIBAN2, IGFBP3, FAT1, ANXA11, BAMBI, FTH1, WDR45B, ERRFI1, RNF145, GDF15, HILPDA, SLC7A5, TPM4, EWSR1, NCOR2,
RAB6A, AP2M1, MIDEAS, RPS23, BIRC3, HSPA8, EDAR, PRPF8, PLEC, MAL2, WDR43, DHX15, MARK3, FAF2, LAMC2, USP3, FAR1, NFIA, CTSB, MACROH2A1, LGALS3, FHIP1A, AXIN2, NT5DC3, ARRDC3,
CAPRIN1, CABIN1, RNASEH2A, C6orf132, ESYT2, HLA-A, ATP11B, GARS1, EGR1, YEATS2, SMG7, CHD1, RPL30, UBE3C, MDM2, CTBP2, NR4A1, MED13, PRRC2B, ACTN4, FYN, JMY, SREBF2, NUP153, TPD52L1

Decreased expression (100):
IMMP2L, PTMA, TMSB10, RAD51B, IER3, HMGA2, RPS27A, FHIT, ARL6IP1, AHNAK, HNRNPA2B1, GAPDH, CANX, HSP90B1, HSP90AA1, LAMA4, CCSER1, EMP1, HSPA5, VCL, EXOC4, RBM25, LAMB3, RPS24, RCOR1,
UBC, HDAC2, SYNE2, NUCKS1, ENO1, PHF14, RPL23, HSP90AB1, EHBP1, HNRNPU, ZSWIM6, ITGA2, RPS3, MT1X, GPHN, CTNNA1, ANKRD17, VMP1, RPL5, EXT1, ACTG1, EIF4A1, AKAP12, SIPA1L1, S100A10,
ATXN1, DOCK5, LRBA, MT2A, CUX1, ASPH, WSB1, PRELID2, CDK13, TAF1D, YWHAZ, ABR, DNAJC5, HNRNPH1, EFNB2, FBXL17, SENP5, SET, RPL34, FOXN3, TOP2A, KITLG, RPL26, DIAPH2, SGMS2,
CALM2, CEP128, CASK, ARID4B, RERE, DLG1, FOS, GLCCI1, MYCBP2, SMURF2, SCLT1, VTI1A, SMYD3, EIF3A, FRAS1, PTPRG, NPM1, YWHAE, EIF4G3, ATRX, SDC4, SLCO1B3-SLCO1B7, DDX5, ASH1L, GLG1
